Set: heat-inactivated MTB H37Rv Macrophage 48hr GSE67427
Species: Homo sapiens
Database: Enrichr library RNA-Seq Disease Gene and Drug Signatures from GEO
Study: GSE67427
Set type: genes differentially expressed between conditions of a GEO RNA-seq study
Resource: http://www.ncbi.nlm.nih.gov/geo/

Up-regulated or higher (498):
CYBB, HCK, MARCKSL1, DNM2, IER3, LCP1, CTSS, ACLY, MARCO, LTBP2, LSS, TXNIP, IL1RN, CXCL3, BLTP2, DOCK4, G0S2, MYH9, VOPP1, ATP11A, VMP1, TMEM176A, SPARC, MINK1, RNF213,
LILRB2, TXNRD1, CTDSP2, IFNAR1, ACP2, ID3, ITGB2, MT-ND5, NOTCH3, PLTP, CD53, IRAK3, AKR1B1, BMP2K, F13A1, DENND11, ASAP1, APLP2, HLA-DRB3, CD40, GNA15, CLTC, LILRB4, ST3GAL1, HSP90B1,
DMXL2, ENPP2, RUNX1, SH3PXD2B, EIF4G1, ACSL1, SDCBP, TFRC, CLEC7A, AQP9, C1QA, ALOX5, PTPRJ, CANX, SLC2A6, TUBB, MSC, ITPR2, TRAM1, MT2A, ABCC1, MLLT6, PTPRE, KPNB1, PTAFR,
ADAM10, NUP98, SRXN1, TPM4, TBC1D9, LYN, SDC2, CBX6, CISH, ALDH9A1, ABHD2, BCL6, LCP2, LAP3, TGFBR2, ADAR, ETS2, CTSL, GSN, LAIR1, DAPK1, PID1, FTH1, S100A8, MAF,
PRDX1, ACTN1, BCL3, CHST11, WNK1, STAT1, PTPRC, CTNNA1, AMPD3, TM9SF2, CD14, PLEK, PLAU, TLR2, AGTRAP, SELENON, PLEKHB2, STT3B, PDE4DIP, SLC31A2, LAMP1, PIK3AP1, SON, MSN, BHLHE40,
CAPRIN1, KCTD12, PTPN1, G6PD, SLC43A2, GLUL, SNX20, NCOA4, HRH2, G3BP1, STAC, KMO, ITGB1, ACTR2, CD164, CFLAR, IFNGR2, CSF2RB, IL13RA1, GRINA, SERPINA1, SLC16A3, IL7R, LILRB3, PARP12,
YWHAZ, MYOF, TUBA1C, FBXW5, NRP1, FCGR2A, CRIM1, IDH1, CEBPB, EIF4G2, CLEC12A, NDST2, HK3, FAM168A, AP2M1, ACTR3, CTSB, ATP6AP2, TYMP, TLN1, ADAM9, MS4A4A, SRGN, PRKAR1A, CTSC,
MCL1, DENND3, ACO1, ITGAV, AZIN1, RAP1B, CCL2, CD300E, FADS2, CD163L1, RELT, CLEC4A, PLXNB2, MTPN, B4GALT1, DCAF7, ITGAM, CD84, RNF144B, SPINT2, SLC8A1, ARHGAP18, RELB, KIFC3, HLA-DRA,
PNRC1, HIPK2, AP2A1, FNDC3B, COLEC12, SLCO2B1, SLC16A10, JUNB, EHBP1L1, PTPN12, CTSZ, FCGR2B, FADS1, CCL13, VASP, RAB31, DRAM1, TNFAIP3, C1orf122, RGL1, CLEC5A, HSPA1A, TNIP1, STEAP3, TNS3,
ST3GAL2, CXCL2, IL1B, ABCG1, CKAP4, PCK2, SEC22B, MRC1, NCEH1, IL10RA, MERTK, NCF2, RASA4, CCL4, TGOLN2, VSIG4, ATP13A3, MKNK1, COXFA4L3, CD163, ALOX5AP, MVP, CCND3, FMNL3, CALR,
SOAT1, CMTM6, IGFBP2, SLC6A6, SERPINE1, MT1H, COLGALT1, APP, SIGLEC10, LIPA, TALDO1, NAMPT, CCL5, ATF5, NFKBIA, DENND5A, PDIA4, FBP1, HLA-DQB1, AHR, CSF2RA, ARL6IP1, PEA15, HLA-DQA1, TREM1,
IER5, EPB41L3, DUSP3, RBM47, PLSCR1, MXD1, PPIF, TMPO, IGSF6, SGPL1, SBNO2, GASK1B, UPP1, ICAM1, NECTIN2, MMP14, VDR, NR1H3, CD44, LRP1, EFHD2, ARHGEF10L, PFKFB3, PLAUR, S100B,
CALM1, LILRB1, OLFML2B, SLC38A2, SLC2A3, FURIN, IGF2R, IL4I1, SLC11A1, TPM3, PICALM, NUP62, IFNGR1, CCR1, ARHGAP31, AGRN, TXN, NDST1, SRC, SLC31A1, HK2, NFKBIE, ITGA5, ADIPOR1, S100A9,
CCL18, ZFP36L1, CD47, INSIG1, IL17RA, SLC30A1, TBC1D14, CCL3, SEMA4B, JUND, OLR1, FAM120A, PMP22, N4BP1, RAP2A, ZNFX1, NDRG2, IL21R, MCM4, CTSH, CYP1B1, SLAMF8, SLC39A8, NDUFV2, IL4R,
ARPC5, ARRDC4, NPTN, TIMP1, PRRC2A, RNF149, ITGB3, DPYD, PJA2, CXCL1, PDE4A, PNPLA6, ADGRE2, TNFSF13, SEMA6B, IQGAP1, DSE, EMILIN1, FCGR3A, PPP1R18, SOD2, MT1G, DOCK8, DOK2, SPRED1,
MARCKS, TGFBI, LIMK2, CD82, NFKB2, CREG1, PGD, FLNA, C1QC, STAT3, SDC3, GRAMD1A, MYO1G, P4HB, RHBDD2, VCAN, SIRPA, COPA, NOTCH2, NUCB1, NBR1, DHCR24, TNFAIP6, SUSD6, SQSTM1,
FASN, HIF1A, RAPGEF1, ANTXR2, TMEM176B, SNX8, DDX3X, ATP2C1, MMP19, PSTPIP2, ATP2A2, ARPC1B, MAFB, CLEC4E, ARL6IP5, NEK6, KYNU, LYZ, WTAP, GK, SLC7A11, ABI1, GADD45G, RASSF4, PILRA,
ANPEP, IL2RA, AL513122, YWHAG, GNS, LRP10, SREBF2, EML4, CCL7, CXCL8, CRYBG1, UGP2, SELPLG, QSOX1, SELENOT, NFKB1, PRKDC, PLXNA1, SREBF1, CLIC4, MAPK1, CXCL16, QPCT, ADAMTSL4, PRRC2C,
NIBAN2, ACE, PCNX1, PLA2G7, SPPL2A, NPC1, TUBA1A, ZEB2, FLVCR2, CMKLR1, UBE2D3, ITPR1, SPTAN1, AP1S2, GLIPR2, ATP6V1A, ZFAND5, BTG2, C1QB, PPBP, IRF2BP2, TMBIM1, NDRG1, MT-ND4L, PGK1,
PDIA3, MTF1, RBPJ, RTN1, SOCS3, GNA12, PITPNA, CTNND1, CITED2, PDPN, SLC20A1, FCGR1A, ELL2, TSC22D1, FOSL2, STOM, CXCL5, PNKD, SLC3A2, CAP1, MACF1, SCD, BHLHE41

Down-regulated or lower (497):
ABHD12, AC010970, ACADVL, ACP5, ACTB, ACTG1, ADA2, ADAM8, ADORA3, AHNAK, AIF1, ALDOA, AMDHD2, ANKH, ANP32B, ANXA11, ANXA2, ANXA6, AP1B1, AP2A2, AP2S1, APOBR, APOC1, APOE, ARAP1,
ARHGAP4, ARHGAP45, ARHGDIA, ARL4C, ARL6IP4, ARMC9, ARPC3, ARPC4, ARRB2, ARRDC2, ASAH1, ATF4, ATP5F1A, ATP5F1B, ATP5F1C, ATP5F1E, ATP5MC2, ATP5MC3, ATP5ME, ATP5MF, ATP5MG, ATP5MJ, ATP5PD, ATP5PO, ATP6AP1,
ATP6V0B, ATP6V0D1, ATP6V0E1, ATP6V1E1, ATP6V1F, AUP1, B2M, BCAP31, BLOC1S1, BLVRB, BRI3, BSG, BST2, BTF3, CALM2, CALM3, CAMK1, CAPG, CAPNS1, CAPZB, CARD16, CCDC152, CD151, CD4, CD52,
CD63, CD68, CD74, CD81, CD9, CD99, CDK5RAP3, CEBPA, CFD, CFL1, CHI3L1, CHMP2A, CIRSR, CKB, CLEC11A, CLIC1, CLTA, CNPY3, COPE, CORO1A, CORO1B, CORO7, COTL1, COX4I1, COX5A,
COX5B, COX6A1, COX6B1, COX6C, COX7A2, COX7B, COX7C, COX8A, COXFA4, CPVL, CRABP2, CRTAP, CST3, CSTB, CTSA, CTSD, CTSK, CUTA, CXCR4, CYBA, DAB2, DBI, DBP, DPEP2, DPP7,
ECH1, EDF1, EEF1A1, EEF1B2, EEF1D, EEF1G, EEF2, EIF1, EIF3C, EIF3D, EIF3E, EIF3F, EIF3G, EIF3H, EIF3K, EIF3L, EIF4A1, EIF4B, ENG, ENO1, ERGIC3, ERP29, FAM50A, FAU, FCER1G,
FCGRT, FKBP8, FN1, FTL, FUCA1, FXYD5, GAA, GABARAP, GADD45GIP1, GAPDH, GAS7, GLIPR1, GLMP, GM2A, GMFG, GNAS, GNPDA1, GNPTG, GPNMB, GPX1, GPX4, GRAMD4, GRK2, GRN, GSTK1,
GSTO1, GSTP1, GUSB, GYPC, HADHA, HCLS1, HEXA, HEXB, HLA-A, HLA-B, HLA-C, HLA-DMA, HLA-DMB, HLA-DPB1, HLA-DRB1, HLA-DRB5, HLA-E, HM13, HMGB1, HMGN2, HMOX1, HNMT, HNRNPA1, HNRNPA2B1, HNRNPC,
HOMER3, HPS1, HSP90AA1, HSPA8, HTRA1, IDH2, IFI30, IFI6, IFITM2, IFITM3, IGF1, INPP5D, IRAK1, ITGB5, JPT1, JSRP1, KCNAB2, KIAA0930, LAMTOR4, LAPTM5, LDHB, LGALS1, LGALS3, LGALS3BP, LGALS9,
LGMN, LMNA, LPAR6, LRRC75A, LSP1, LY6E, LY86, MAZ, MDH2, MFSD12, MGAT1, MICAL1, MMP7, MPEG1, MPP1, MRC2, MS4A7, MSR1, MT-ATP6, MT-CO1, MT-CO2, MT-CO3, MT-CYB, MT-ND1, MT-ND2,
MT-ND3, MT-ND4, MT-ND6, MTATP6P1, MTND1P23, MTND2P28, MTRNR2L1, MTRNR2L12, MTRNR2L6, MTRNR2L8, MXD4, MYL12A, MYL12B, MYL6, MYO1F, MYO9B, MZT2B, NACA, NAGK, NAP1L1, NCF4, NDUFA1, NDUFA13, NDUFB2, NDUFB9,
NDUFS5, NDUFV1, NISCH, NME2, NOP53, NPC2, NPM1, NUCLEOLIN, NUPR1, OAZ1, OS9, OXA1L, PABPC1, PABPC4, PABPN1, PARL, PARVG, PCBP2, PEBP1, PECAM1, PFDN5, PFN1, PIK3IP1, PKM, PKN1,
PLA2G15, PLCB2, PLD3, PLEKHO1, PLXND1, POLR2E, POLR2L, PPIA, PPIB, PPP1CA, PPP2R1A, PRDX5, PRKCSH, PSMB10, PSMB4, PTMA, PTMS, PTPN18, PYCARD, QARS, QPRT, RAC1, RACK1, RALY, RENBP,
RGS10, RHOA, RHOG, RIN3, RNASE1, RNASE6, RNASEK, RNASET2, RNF130, RNH1, RNPEPL1, RP11-231C14, RP11-572P18, RPL10, RPL10A, RPL11, RPL12, RPL13, RPL13A, RPL14, RPL15, RPL17, RPL18, RPL18A, RPL19,
RPL21, RPL22, RPL23, RPL23A, RPL23AP42, RPL24, RPL26, RPL27, RPL27A, RPL28, RPL29, RPL3, RPL30, RPL31, RPL32, RPL34, RPL35, RPL35A, RPL36, RPL36A, RPL36AL, RPL37, RPL37A, RPL38, RPL39,
RPL3P4, RPL4, RPL41, RPL5, RPL6, RPL7, RPL7A, RPL8, RPL9P8, RPLP0, RPLP1, RPLP2, RPS10, RPS11, RPS12, RPS13, RPS14, RPS15, RPS15A, RPS16, RPS17, RPS18, RPS19, RPS2, RPS20,
RPS21, RPS23, RPS24, RPS25, RPS26, RPS27, RPS27A, RPS27L, RPS28, RPS29, RPS3, RPS3A, RPS4X, RPS5, RPS6, RPS6KA2, RPS7, RPS8, RPS9, RPSA, RUNX3, S100A10, S100A11, S100A4, S100A6,
SARAF, SASH3, SAT1, SCAMP2, SDHA, SDS, SEC11A, SELENOP, SERF2, SERPINB6, SH3BGRL3, SIGLEC1, SLC12A7, SLC25A3, SLC25A5, SLC25A6, SLC37A2, SLC7A8, SMS, SNRNP70, SNRPD2, SORBS3, SPP1, SSR2, SSR4,
STAB1, STMN1, TCIRG1, TECR, THEMIS2, TIMP2, TKT, TLE5, TMA7, TMEM219, TMSB10, TMSB4X, TNFRSF14, TNFRSF1B, TOMM7, TPCN1, TPD52L2, TPI1, TPRA1, TPSB2, TPT1, TREM2, TRPM2, TSPAN33, TSPAN4,
TUFM, TWF2, TYROBP, UBA52, UBB, UBC, UBXN1, UQCR11, UQCRB, UQCRC1, UQCRC2, UQCRH, USF2, VAMP8, VAT1, VEGFB, VIM, VSIR, XRCC6, YBX1, YWHAE, ZYX
